Organism: Homo sapiens
Source: Enrichr library LINCS L1000 Chem Pert
Set type: genes differentially expressed after treatment with a drug or compound
Resource: https://clue.io/

Up-regulated or higher (18):
- NRTN (neurturin)
- PPP2R5D (protein phosphatase 2 regulatory subunit B'delta)
- AGRN (agrin)
- CLCNKB (chloride voltage-gated channel Kb)
- APEH (acylaminoacyl-peptide hydrolase)
- NUBP2 (NUBP iron-sulfur cluster assembly factor 2, cytosolic)
- CD93 (CD93 molecule)
- CAND1 (cullin associated and neddylation dissociated 1)
- DCAF11 (DDB1 and CUL4 associated factor 11)
- ARTN (artemin)
- BRD3OS (BRD3 opposite strand)
- LGR5 (leucine rich repeat containing G protein-coupled receptor 5)
- ITCH (itchy E3 ubiquitin protein ligase)
- KIAA0753 (KIAA0753)
- IDH2 (isocitrate dehydrogenase (NADP(+)) 2)
- ATP2B1 (ATPase plasma membrane Ca2+ transporting 1)
- GUF1 (GTP binding elongation factor GUF1)
- SRCAP (Snf2 related CREBBP activator protein)

Down-regulated or lower (17):
ADCY2, ANKRD36BP2, ASGR2, ATP5MJ, BCAT2, BTN3A1, CDKL5, DAXX, EID1, GPLD1, GRK3, GTSE1, HROB, RAI14, RPN1, WASF3, ZC2HC1C

Gene list: CPC008 A375 6H-ncgc00166395-02-10.0
